# Benztropine (mesylate)_NCI-H1792

Organism: Homo sapiens
Source: Harmonizome dataset Tahoe Therapeutics Tahoe 100M Perturbation Atlas
Set type: drug perturbation
Association: gene-drug perturbation associations by differential expression of gene following drug perturbation
Measurement: gene expression by RNA-seq

Benztropine (mesylate) perturbation in NCI-H1792 cell line (Tahoe Therapeutics)

Increased expression (100):
PDE4D, NAMPT, CXCL8, AKAP12, VEGFA, ITGA2, ABCA1, TFPI2, GPRC5A, IMMP2L, MAGI2, FAM13A, FTH1, HIF1A, SERPINE1, B2M, ZNF292, GPC6, MAML3, SDK1, ENO1, CYP1B1, ELL2, PABPC1, CAMK1D,
GBE1, PHF21A, P4HA1, MTSS1, TGM2, CDH2, TMSB4X, TXNRD1, ITPR1, SERPINE2, INPP4B, KTN1, UBE2E2, NAP1L1, RBMS3, PTGS2, EEF2, CA12, APLP2, PTMA, XPO1, IGF1R, UBE2E1, AHNAK, RBPJ,
MAP2K1, PLEKHA5, IGFBP3, EIF4G2, OS9, BNIP3, JARID2, SOD2, AMPD3, PDIA3, ARRDC3, LRRC8C, LRRFIP1, CDH13, TNFAIP8, PARP8, MMP14, HNRNPA1, ANGPTL4, HSP90AB1, IL1B, PDK3, MEF2A, GPAT3, BHLHE40,
FMNL2, HSP90AA1, CRYBG3, SNX9, SAMD9, NR3C1, NPAS2, MSI2, BIRC3, LIFR, EYA4, MLLT10, CALR, DHRS3, ABTB2, CLMP, ARHGEF12, PCDHB16, EEF1A1, CTNNBL1, VEGFC, RPS6KA3, PHIP, GALNT18, IGF2BP2

Decreased expression (100):
- CD55 (CD55 molecule (Cromer blood group))
- RBM39 (RNA binding motif protein 39)
- HSPA5 (heat shock protein family A (Hsp70) member 5)
- CD44 (CD44 molecule (IN blood group))
- MYC (MYC proto-oncogene, bHLH transcription factor)
- ABL2 (ABL proto-oncogene 2, non-receptor tyrosine kinase)
- GOLGA4 (golgin A4)
- SEC31A (SEC31 homolog A, COPII component)
- ZSWIM6 (zinc finger SWIM-type containing 6)
- HSP90B1 (heat shock protein 90 beta family member 1)
- VCL (vinculin)
- GLCCI1 (glucocorticoid induced 1)
- TMSB10 (thymosin beta 10)
- MORF4L2 (mortality factor 4 like 2)
- GAPDH (glyceraldehyde-3-phosphate dehydrogenase)
- SIPA1L1 (signal induced proliferation associated 1 like 1)
- HMGA2 (high mobility group AT-hook 2)
- SEMA3A (semaphorin 3A)
- RICTOR (RPTOR independent companion of MTOR complex 2)
- MON2 (MON2 regulator of endosome-to-Golgi trafficking)
- FNDC3B (fibronectin type III domain containing 3B)
- NTN4 (netrin 4)
- BLZF1 (basic leucine zipper nuclear factor 1)
- FAM20C (FAM20C golgi associated secretory pathway kinase)
- OSMR (oncostatin M receptor)
- VMP1 (vacuole membrane protein 1)
- IL1R1 (interleukin 1 receptor type 1)
- NCOA7 (nuclear receptor coactivator 7)
- ARIH1 (ariadne RBR E3 ubiquitin protein ligase 1)
- COXFA4L3 (cytochrome c oxidase associated subunit FA4L3)
- OXSR1 (oxidative stress responsive kinase 1)
- HDLBP (high density lipoprotein binding protein)
- GRB10 (growth factor receptor bound protein 10)
- GOLGA3 (golgin A3)
- EXT1 (exostosin glycosyltransferase 1)
- ANKRD17 (ankyrin repeat domain 17)
- HNRNPC (heterogeneous nuclear ribonucleoprotein C)
- PPFIBP1 (PPFIB scaffold protein 1)
- USP15 (ubiquitin specific peptidase 15)
- PDLIM5 (PDZ and LIM domain 5)
- ANKRD28 (ankyrin repeat domain 28)
- SRGAP1 (SLIT-ROBO Rho GTPase activating protein 1)
- FAM107B (family with sequence similarity 107 member B)
- TRIO (trio Rho guanine nucleotide exchange factor)
- YME1L1 (YME1 like 1 ATPase)
- SEPTIN2 (septin 2)
- RAB1A (RAB1A, member RAS oncogene family)
- HM13 (histocompatibility minor 13)
- RAB5A (RAB5A, member RAS oncogene family)
- CNOT2 (CCR4-NOT transcription complex subunit 2)
- ERN1 (endoplasmic reticulum to nucleus signaling 1)
- LOX (lysyl oxidase)
- RPLP1 (ribosomal protein lateral stalk subunit P1)
- AKAP9 (A-kinase anchoring protein 9)
- NF1 (neurofibromin 1)
- TNNC1 (troponin C1, slow skeletal and cardiac type)
- DSCAM (DS cell adhesion molecule)
- BRIP1 (BRCA1 interacting DNA helicase 1)
- GLIPR1 (GLI pathogenesis related 1)
- EIF2AK3 (eukaryotic translation initiation factor 2 alpha kinase 3)
- SBF2 (SET binding factor 2)
- HERC4 (HECT and RLD domain containing E3 ubiquitin protein ligase 4)
- NLK (nemo like kinase)
- SEC24D (SEC24 homolog D, COPII component)
- SPRED2 (sprouty related EVH1 domain containing 2)
- TXLNG (taxilin gamma)
- DAAM1 (dishevelled associated activator of morphogenesis 1)
- RNF24 (ring finger protein 24)
- SPG7 (SPG7 matrix AAA peptidase subunit, paraplegin)
- COPA (coat protein complex I subunit alpha)
- BIRC6 (baculoviral IAP repeat containing 6)
- TFPI (tissue factor pathway inhibitor)
- ZBTB38 (zinc finger and BTB domain containing 38)
- RSU1 (Ras suppressor protein 1)
- CTNND1 (catenin delta 1)
- SYAP1 (synapse associated protein 1)
- SEC22A (SEC22 homolog A, vesicle trafficking protein)
- ARF4 (ARF GTPase 4)
- COG5 (component of oligomeric golgi complex 5)
- ZC3H11A (zinc finger CCCH-type containing 11A)
- ACBD3 (acyl-CoA binding domain containing 3)
- PALLD (palladin, cytoskeletal associated protein)
- SEC24A (SEC24 homolog A, COPII component)
- LTN1 (listerin E3 ubiquitin protein ligase 1)
- RAB2A (RAB2A, member RAS oncogene family)
- LCORL (ligand dependent nuclear receptor corepressor like)
- SRP54 (signal recognition particle 54)
- MAP4K4 (mitogen-activated protein kinase kinase kinase kinase 4)
- RPL4 (ribosomal protein L4)
- SEC23A (SEC23 homolog A, COPII component)
- SEC13 (SEC13 homolog, nuclear pore and COPII component)
- FNIP1 (folliculin interacting protein 1)
- BASP1 (brain abundant membrane attached signal protein 1)
- ESYT2 (extended synaptotagmin 2)
- ANXA2 (annexin A2)
- SIK3 (SIK family kinase 3)
- ACTN4 (actinin alpha 4)
- GPATCH2L (G-patch domain containing 2 like)
- UPF2 (UPF2 regulator of nonsense mediated mRNA decay)
- FN1 (fibronectin 1)
